# CPC009 PC3 24H-BRD-A11087911-10.0

Organism: Homo sapiens
Source: Enrichr library LINCS L1000 Chem Pert
Set type: genes differentially expressed after treatment with a drug or compound
Resource: https://clue.io/

Up-regulated or higher (27):
HACD3 RSU1 CCND1 EI24 HDAC6 LONP2 POLD4 ANKRA2 COPS2 P4HA2 BNC2 NIBAN1 CA4 LOC220594 AHCYL2 CASP10 ABCF3 COPS8 OR1D2 ATF7IP IMPG1 ATP6V0A1 GULP1 EDEM3 TAF7L
GABBR1 KCNH6

Down-regulated or lower (50):
COL11A1, NPBWR2, TRIM2, COL10A1, EPS8, CCL5, DNAI2, CCHCR1, NUDT21, ATRX, DDX18, TMEM267, CTTN, PMP22, IDH3G, ADK, SMNDC1, DNASE1L1, HNRNPH3, ACOX1, DIPK2B, ABHD2, EPRS1, AKT1, COL16A1,
DYRK2, HNRNPH2, DCAF8, ETF1, DUOX2, ASPH, SHC1, SCYL3, ASXL2, ARPC2, AP1M2, BRF2, ATF1, COMT, IL21R, FBLN2, CCZ1, IGHM, ESR1, GAPDH, EIF3M, CDKN2D, CPNE6, ASB4, FKBP14
